BRD-K49061529_-666_MCF7_24.0_h_10.0_um
Homo sapiens, Harmonizome dataset LINCS L1000 CMAP Signatures of Differentially Expressed Genes for Small Molecules

Set type: small molecule perturbation
Association: gene-small molecule associations by differential expression of gene following small molecule perturbation
Measurement: gene expression by L1000 assay

Increased expression (22):
SPON2, STEAP1, PTGS1, TNFRSF21, VEGFA, P3H2, RGCC, WNT5A, LPAR6, ST6GAL1, CD99, 1060P11.3, TIPARP, H1-2, MAN1A1, CDKN2A, CITED2, MMP12, SLC38A2, PDE4B, PIK3CA, ITM2C

Decreased expression (27):
AGR2, ANK3, APOD, BST2, CALU, CCND1, CD24, CDC42, CLIC4, CRYAB, EIF5A, EVL, IFI44L, IFI6, IFIT1, IL13RA2, LPL, NFIB, PBX1, QDPR, RBM47, RPS11, SEL1L3, SPATS2L, SRPX,
TSPAN13, ZBTB38
